BRD-K54997624_BYL719_SKBR3_3_h_3.33_um
Homo sapiens, Harmonizome dataset LINCS L1000 CMAP Signatures of Differentially Expressed Genes for Small Molecules

Set type: small molecule perturbation
Association: gene-small molecule associations by differential expression of gene following small molecule perturbation
Measurement: gene expression by L1000 assay

Increased expression (34):
1060P11.3 CPS1 PTGES CHN1 QPCT FGFR3 NELL2 H1-2 CYP1B1 ITGAV DSC1 CD46 TRBC1 RASGRP1 GNG11 LUM TFAP2A BPHL TFAP2B CST6 DSP LRRC17 GPNMB C6orf62 RAC2
ZNF217 TSC22D1 IDE KAT6B CD52 ARID5B TFPI S100A7 SST

Decreased expression (27):
- ALDH1A1 (aldehyde dehydrogenase 1 family member A1)
- ANXA2P2 (annexin A2 pseudogene 2)
- ANXA3 (annexin A3)
- BID (BH3 interacting domain death agonist)
- C1QA (complement C1q A chain)
- CD24 (CD24 molecule)
- CEACAM5 (CEA cell adhesion molecule 5)
- CHGB (chromogranin B)
- CYP4B1 (cytochrome P450 family 4 subfamily B member 1)
- DDX3Y (DEAD-box helicase 3 Y-linked)
- FGF9 (fibroblast growth factor 9)
- HOXB2 (homeobox B2)
- IGFBP4 (insulin like growth factor binding protein 4)
- KRT23 (keratin 23)
- KRT8 (keratin 8)
- MGLL (monoglyceride lipase)
- PHLDA1 (pleckstrin homology like domain family A member 1)
- PUF60 (poly(U) binding splicing factor 60)
- RBP1 (retinol binding protein 1)
- RGCC (regulator of cell cycle)
- RNH1 (ribonuclease/angiogenin inhibitor 1)
- RPS4Y1 (ribosomal protein S4 Y-linked 1)
- SERPINE2 (serpin family E member 2)
- SIX2 (SIX homeobox 2)
- SLC2A5 (solute carrier family 2 member 5)
- SOX11 (SRY-box transcription factor 11)
- TUBA4A (tubulin alpha 4a)
